COQ6
Homo sapiens, Enrichr library LINCS L1000 CRISPR KO Consensus Sigs

Set type: genes differentially expressed after knockdown, knockout, mutation or overexpression of the named gene
Resource: https://maayanlab.cloud/sigcom-lincs/#/Download

Up-regulated or higher (247):
SSR3, TMEM38B, HIGD1A, SMAD5, RAB32, DBF4, DSN1, MGST2, ACTA1, S100A2, CYBRD1, PLAT, VCAM1, COMMD10, IGFBP4, NR2F2, NXT1, ME2, TPX2, NEK2, MSMB, DHFR, IDE, ANXA6, GTF2H5,
COMMD8, HEBP1, MCM6, LIMA1, RCN2, KIF15, CCL5, PEG3, ATF1, TTN, CKS1B, BUB1, DCXR, COL4A3, PTTG1, NUTF2, PSIP1, CDKN1B, HOPX, TRMT2B, NUSAP1, GLUD1, TFDP1, ABCD3, VDAC3,
MDH1, GSTO1, PRF1, AKR1B10, GPR65, RDH11, SDHD, FABP4, CASP2, TDP1, GLO1, TSPAN6, G3BP1, DCK, PEX3, CETN2, NDUFA8, GINS2, CCNA2, BMI1, UBE2N, TMEM14A, PCOLCE2, HBB, ADI1,
LANCL1, DMBT1, SPARC, B4GALT6, MPO, SCAND1, NXT2, DLK1, ID1, NDUFB5, SRGN, SUB1, MSMO1, STK10, C7, KRT5, PPA2, NDUFB6, ADK, ALDH3A1, SERPINE2, TCEAL1, TNNT1, ABHD10, SCD,
KRT13, CDK1, TMEM126B, TEX30, ITGB3BP, SMC2, NR2F1, SKP1, S100P, PFN2, UBE2C, NPY1R, THYN1, SLC5A6, TCF21, SMC6, GJA1, ESD, SPARCL1, MB, MFF, CLIC3, ACAT2, SDHAF3, DLGAP5,
FGFR3, PHLDA1, GSTA4, LYPLA1, ENG, NUP37, SPART, ACSL5, CSTA, CEACAM1, AGTR1, HSDL2, PCYOX1L, ASF1A, VRK1, BMP4, ITGAE, ATP6V1D, STEAP1, CST7, TRAPPC3, LRRC17, RXYLT1, SPRED2, PALLD,
PCLAF, PDLIM3, LHFPL6, CNN3, MAD2L1, CCNB2, ADH5, SELENOP, AGPAT5, RACGAP1, SUCLA2, DNAJC9, PRKD3, SELL, ACTA2, CD59, POLE2, TSPAN7, DHRS2, PSMB3, POLB, GZMA, AURKA, RPS5, ID3,
PAICS, PRMT1, CYTL1, CD8A, BIRC5, DNAJC15, MYBPC1, CXCL12, RRM2, COPS4, GABARAPL2, NKG7, PIP, AIMP1, S100A7, VBP1, TMEM106C, FABP5, CPVL, EXTL2, OXSM, CDKN3, DNASE1L3, FABP7, MAT2B,
TMX1, BEX1, LTF, PSME1, HDDC2, HMMR, RFK, RPA3, ADD3, PSMD10, TMEM168, COL3A1, CKLF, GINS1, BRCA1, AKR7A2, PRIM1, FABP1, SLC25A46, MRPS16, GGH, LYZ, PNO1, ALCAM, PLPBP,
KIF11, DKK1, GPX3, NFATC3, GPX2, DPYSL2, KPNA3, NHERF1, ATRAID, ALG8, SERPINA3, RNF167, ANP32E, GTPBP8, C1QBP, ARL3, ZNF652, LIPT1, TXNDC9, FERMT1, HAT1, PTPRZ1

Down-regulated or lower (244):
ABCC1, ACSL1, ADAMTS1, AGRN, AHNAK, AHNAK2, AICDA, AIM2, AKAP12, AKAP8, ALDH7A1, AMIGO2, APOL1, ASNS, ASS1, ATP13A1, ATP9A, BHLHE41, BIK, BRD4, BTG2, CA2, CARMIL1, CBS, CD37,
CD55, CDKN1A, CDR2L, CEBPB, CHAC1, CLTB, CNIH4, CNOT4, CNPY3, CPM, CTBP2, CTSA, CUX1, CX3CR1, CYB5R2, DAPK1, DBN1, DCLK1, DDX21, DEFB1, DNAJA3, DNAJB2, DRAM1, DST, DTX4,
EGFL6, EMX2, EPB41L3, EPS8, ESYT1, FADS3, FAM13A, FBXW7, FEZ1, FLRT3, FOLR1, FOXD1, FOXO1, FTH1, GAB2, GABARAPL1, GAL, GALNT2, GAS6, GBP2, GLDC, GNG11, GPC4, GPNMB, GREM1,
GULP1, HAL, HERC6, HERPUD1, HLA-B, HLA-C, HLA-F, HLA-G, HMOX1, HSPA1A, HSPA2, IER5, IFIT1, IFIT3, IGF2R, INPP4B, INSR, IPO13, IRF9, IRS2, ITGA3, ITGA5, KCNJ2, KCNS3, KIAA0930,
KLK10, KLK11, KLK6, KRT7, L1CAM, LAMB3, LAMP1, LIMCH1, LRP10, LRP8, LSM5, LSR, LTBP3, MARF1, MAST2, MAST4, MBNL2, MBOAT7, MET, MFAP3L, MGAT4B, MGRN1, MICAL3, MID1IP1, MMP3,
MMP7, MSLN, MT1E, MT1F, MT1H, MT1M, MT1X, MTUS1, MVP, MX1, MX2, MXRA5, MYO10, MYO6, MYRF, NDRG1, NDUFV1, NEFH, NPC1, NPIPA1, NVL, OSBPL3, OSR2, P4HB, PABPC4,
PARP12, PARP6, PDZK1IP1, PELI1, PFKFB3, PHIP, PIEZO1, PLAAT3, PLD3, PLOD3, PLXNB2, PMEPA1, POLD4, POU2AF1, PPL, PPP1R15A, PPP1R16B, PPP1R1A, PPP2R3A, PRKCSH, PSAP, PXDN, RABEP2, RAPGEF2, RBPMS,
RETREG1, RGCC, RHBDF1, RIMS3, RNF128, RNF220, RNPS1, RPS6KA2, RRAGC, RREB1, S100A11, SAMSN1, SEC62, SERPING1, SF3B2, SFTPB, SGK1, SLC1A1, SLC34A2, SLC35D1, SLC38A1, SLC38A2, SLC39A8, SLC75A1, SLCO3A1,
SNX13, SPATA20, SPINT1, SPON2, SQSTM1, SSBP2, SSH3, SST, STAT3, STAT6, STS, STX4, SV2B, SYBU, TACC2, TAOK3, TAP1, TENM1, TFPI2, TGFA, TIMP2, TIPARP, TMEM176B, TNFSF10, TNFSF4,
TPD52L1, TRIB1, TRIM22, TRIP6, TWIST1, TXLNA, TYMP, UBE2L6, UQCRH, VAMP1, VEGFA, WDR13, WSB1, YBX3, YIPF3, ZFAND5, ZFP36, ZHX2, ZMAT3
